# Roflumilast-17 mg/kg in CMC-Rat-Heart-3d

Organism: Rattus norvegicus
Source: Enrichr library DrugMatrix
Set type: genes differentially expressed in rat or human cells and tissues after a compound
Resource: https://ntp.niehs.nih.gov/drugmatrix/

Up-regulated or higher (289):
Bzw2, Olig1, Rnase4, Vamp5, Nomo1, Cox6a2, Eef1g, Dcn, Ybx1, Hipk1, Ets2, Ybx3, Pde4dip, C1qbp, Nudt4, Arl2bp, Sik1, Tubb4b, Sod1, Egln1, Nol3, Mfge8, Ppfibp1, Penk, Nr0b2,
Tsc22d1, Acss2, Carhsp1, Scp2, Tyrobp, Cr1l, Psmd2, Pbld1, Acadl, Akr1a1, Rps19, Ube2b, Rhoa, Sorbs1, Fhl1, Txnip, Klc1, Retsat, Hadhb, Ndufs2, Anp32e, Cd63, Palm2akap2, Rpl10a, Ramp2,
Nfe2l2, Cd53, Hmgn1, Tnni3, Rps8, Ndufa5, Tmed9, Cblb, Mat2b, RT1-Da, Lmcd1, Mypn, Psmd4, Jam2, C1qb, Bud31, Clic2, Dab2ip, S100a9, Thtpa, Oas1k, Rps20, Etfb, Ivd, Atp5f1a,
Rhot1, Armc10, Ivns1abp, Trappc13, Slc25a4, Rps17, Rps11, Itga7, Hp, Ctsf, Ctsl, Rock2, Fgl2, Slc40a1, Aldh6a1, Napa, Plat, Msl1, Mrfap1, Cdc50a, Tor1aip1, Klf4, Nudt7, Clpx, Fam107a,
Lyve1, Cpne8, Crem, Snx5, Herpud1, Atp6v1c1, Btf3, Rpsa, Decr1, Cib1, Slpi, Gpihbp1, Gstp1, Fcgrt, Tacr1, Fkbp5, Bag3, Rab11a, Tmem50a, C1qa, Acox1, Thada, Esam, Cpt1a, Serpina3n,
Rack1, Tmem256, Ccl6, Rab11b, Lgals3, Tsc22d3, Mgp, Med1, Rps6, Pdlim5, Etf1, Hmga2, Acaa2, Ctla2a, Cd320, Ece1, Cavin3, Prodh1, Csrp3, Sec31a, Cd36, Tmem252, Rpl21, Spsb1, Cpt1b,
Adamts1, Slc4a1ap, Ak3, Rps3a, Tcp1, Nme2, Use1, Reg3g, Wbp2, Ldhb, Anxa5, Cnppd1, Ifngr1, Vps25, Bri3, Hnrnpa1, Eif5, Xdh, Cox8b, Cdc42ep4, Pdlim1, Ctss, Sesn1, Gpc1, Entrep1,
Mgst1, Qki, Pdk4, Dsp, Lrp1, Pnpla2, RGD1561181, Eef1b2, Tcp11l2, Rab11fip5, Hspb7, Npm1, Cyp4b1, Cisd1, LOC120101643, Ppp1cb, Serping1, Itm2c, Wbp1l, Glul, Plac8, Ypel3, Nedd4, Tspan12, Anxa1,
Tnnt2, C1qc, Cops9, Cdk11bl1, Stmp1, Csgalnact2, Acsl4, Gfpt2, Prr13, Rexo2, Rps15, Sult1a1, Pck1, Id1, Rrad, Cast, Ccdc47, Cpd, Ppp2ca, Lrg1, Clu, Pnp, Cyp2e1, Parm1, Eif3g,
Snw1, Pmpca, Rpl29, Tmed10, Tgoln2, Emc3, Enc1, Rpl10, Rgs2, Gabarap, Myot, Cebpd, Stat3, Pigu, Rapgef5, Prps1, Atp6ap2, Cdk19, Nnt, Pcbp1, Vwf, Amfr, Itgb1, Pdp1, Slc25a30,
Cct2, Txn1, Ap1s2, Gal, Rpl39, Fam162a, Dst, Tgm2, Terf2ip, Gbe1, Fth1, Tpt1, Rpl23, Cryab, Eif3h, Zfp36l1, Hmox1, Pecr, Bfar, Ddc, Nrbp2, LOC494529, Htra3, Ndrg1, Lcn2,
Trim72, Zfp36l2, Enpp3, Hprt1, Klhl41, C17h6orf62-ps1, LOC690109, Rbm8a, Ndufb11, Lyz2, Eif4ebp1, Clic5, Lamtor2, Gda

Down-regulated or lower (311):
Mmp15, Idh3a, Hopx, Atp5mc1, Col4a5, Sert1, Mrps14, Uqcrc2, Pcolce, Iqsec2, Atp5f1c, Ehd4, Acadm, Cav1, Myh11, Smap2, Dnpep, Ndufb10, Pcsk6, Hspa8, Banf1, Pacsin2, Rnpep, Casq2, Bckdhb,
Gfm1, Mrps16, Pklr, Arid2, Araf, Spop, Sparc, Unc119, Cd74, Ca3, Cs, Nrep, Ctbp1, RGD1565889, Ppif, Akr1b1, Miga2, Acta1, Hspb8, Tsc22d4, Atf3, Coq10a, Smpd1, Atp1b1, Mrpl45,
Dcxr, Jup, LOC100910973, Dlc1, Sdcbp, Adora3, Psma4, Loxl1, Smtn, Vegfb, Coq3, Pmp22, Plec, St3gal5, Ppp2r5c, Rangrf, Selenow, Sh3bgr, Mdh1, Sub1, Tns1, Ucp1, Ptgis, Hadh, Bpnt1,
Ankrd10, Inpp5a, Mef2a, Acot13, Ndufb5, Pkp2, Timm10, Tln1, Lgals3bp, Rab3a, Trim35, Efnb3, Tmem38a, Lrpprc, Rxrg, Gpx3, Glod5, Plpp7, Acsl1, Mpc1, Oxa1l, Sln, Gypc, Chordc1, Tppp3,
Lamtor1, Nptxr, Mrps23, Slc38a2, Col1a1, Tuba1b, Smim7, Pla2g5, Eef2, Ndufv2, Dot1l, Cox14, Rcan2, Nid2, Atp5f1d, Dlat, Hhatl, Ckm, Zeb1, Apoe, Wdr1, Fblim1, Rcn3, Postn, Lrrc4b,
Pkdcc, Fbln5, Slc12a7, Tnni3k, Doc2g, Adamtsl4, Pitpnb, Prkra, Mpst, Cavin1, Ccn3, Ppp1r18, Egln3, Hspb6, Uqcrh, Snrnp27, Smad5, Marcks, Rtl8a, Col5a1, Col6a3, Mrpl16, Kgd4, Col6a1, Pgam1,
Fyco1, Khk, Mlip, Ciapin1, Bsg, Rtn2, Prph, Fads3, Lum, Mbd3, Nfib, Hk1, Tpm1, Acy1, Ndufaf3, Ptgr2, Vim, Smarcd3, Plxnd1, Mfn2, Habp4, Hacd1, Cavin2, Nexn, Timm23,
Ldb3, Akt2, Tmem14c, Slc4a3, C20h6orf136, Cox7b, Mrps30, Tmem134, Tmem126a, Fndc1, Btbd1, Atp5pb, Mtx2, Casq1, Tmcc2, Ywhah, Myl3, Mrps9, Raly, Rhoc, Cidea, Mtfp1, Tmem41a, Tagln, Kcnk2,
Alkbh3, LOC100125365, Fuom, Pmm2, Col5a3, Mrpl11, Serbp1, Ppa1, Slc25a3, Fhl2, Abi3bp, Ca14, Ibsp, Hikeshi, Rnf10, Eln, Actn2, Hcfc1r1, Ccdc80, Adprhl1, Pgk1, Popdc1, Cox10, Ccng1, Acta2,
Micos10, Hrc, Dhrs7c, Lamp1, Dnajc15, Mims1, Prdx2, Timm21, Spink8, Scn7a, Lgals1, Immt, Tfrc, Mcrip2, Obscn, Tmem65, Vegfa, Slain2, Pabir1, Mrps25, Sdhd, Ldhal1, Myadm, Hspb3, Rsad2,
Trak2, Alas1, Cfl1, Sptbn1, St3gal6, Ndufb7, Apln, Enpep, Lynx1, Samm50, Phpt1, Serpinh1, Dhrs11, Dennd5a, Selenof, Wsb2, Tpm2, Itgb1bp2, Col14a1, Cox7a2l, Mfap5, Mrpl41, Ltbp4, Irf7, Tspan3,
Mrpl17, Hltf, Arhgap21, Coa5, Phldb1, Ppp1r14c, Bola3, Psmb7, Mcee, Suclg1, Slc2a4, Csrp1, Pgp, Pdlim4, Alas2, Ccn2, Sgcb, Ndufb8, Ccdc141, Hspe1, Macrod1, Sertad1, Cycs, Wls, Mybpc3,
Ndufs7, Cox5a, Akt1, Plpp3, Trak1, Igfbp5, Fbxw5, Dyrk2, Chchd3, Bmal1, Flna
